Organism: Mus musculus
Source: Enrichr library Gene Perturbations from GEO
Set type: genes differentially expressed after knockdown, knockout, mutation or overexpression of the named gene
Resource: http://www.ncbi.nlm.nih.gov/geo/

Up-regulated or higher (385):
A330023F24Rik, Abca5, Abhd2, Acadsb, Ache, Acot2, Acsl1, Adam10, Ago1, Ago2, Agr2, Ahcyl2, Akt2, Aldh6a1, Alg14, Alpk2, Ammecr1, Ankrd52, Ap1s2, Ap2b1, Apobec2, Arf3, Por, Arhgap1, Arhgap27,
Arhgdia, Arhgef2, Arid3b, Arl5b, Arl6ip1, Arpp19, Asns, Atp13a3, Atp6v0e, Bach2, Bcap29, Bcat1, Bcl2l13, Bdh1, Bltp2, Bmf, Brwd3, Bub1b, Cabp7, Cap2, Capns1, Capza1, Cbx5, Cbx7, Cckbr,
Ccl9, Ccnd3, Ccnyl1, Cd47, Cd63, Cd82, Cd8a, Cdkn1a, Celf6, Cep170b, Cfl2, Chp1, Cln3, Clptm1l, Clstn3, Clu, Cmtr2, Cnn3, Cnot9, Cntn1, Cpne3, Cpt1a, Ctnnal1, Cul4b, Cyp51,
Dag1, Ddx3y, Cit, Dhrs11, Dicer1, Disp1, Dnmbp, Dnmt3a, Dot1l, Dusp16, Duxbl1, Dynlt1a, Edil3, Egr1, Ei24, Eif2ak3, Elfn1, Ell2, Elovl5, Emd, Entpd7, Nbl1, Ergic1, Ermp1, Erf,
Fads1, Fads2, Fads3, Fdft1, Fermt2, Fgf5, Fkbp9, Flt4, Foxp4, Foxred2, Fzd10, Gabarap, Gabra2, Gabrr3, Galnt1, Galnt7, Gamt, Gla, Glmp, Gm13066, Gm20747, Gm20806, Gm20809, Gm20815, Gm20854,
Gna13, Gnb4, Gng5, Golgb1, Golm2, Gpcpd1, Gpr137b, Gpr137c, Gpr158, Gpr15lg, Grik3, Hcrtr1, Heg1, Hif1an, Hivep2, Hmgcr, Hmgcs1, Hook3, Hsf1, Hspa2, Hspa5, Iars1, Igf2r, Igfbp7, Igsf3,
Il9r, Inhbb, Jag2, Jam2, Jazf1, Jcad, Jund, Kdm5d, Klf10, Kmt5a, Lasp1, Lats2, Lclat1, Letmd1, Lhx1, Lifr, Lmbrd2, Lncpint, Lonrf1, Lrp11, Lrrc41, Lrrc73, Lurap1l, Man2a1, Map3k5,
Mapk11, Mapk1ip1l, Mapk6, Mapre1, Marchf6, Mboat1, Medag, Mfsd12, Mfsd6, Midn, Miga1, Mir101a, Mir124a-1, Mir124a-2, Mir15a, Mir16-1, Mir17, Mir18, Mir181a-1, Mir181a-2, Mir181b-1, Mir182, Mir183, Mir19b-1, Mir20a,
Mir22, Mir23b, Mir24-1, Mir27b, Mir296, Mir29a, Mir29b-1, Mir29b-2, Mir29c, Mir301, Mir30a, Mir30b, Mir30c-2, Mir30d, Mir30e, Mir331, Mir384, Mir425, Mir7-1, Mir7b, Mir92-1, Mir96, Mirlet7a-1, Mirlet7d, Mlec,
Mob1b, Mogat1, Morf4l2, Mospd2, Msmo1, Mtch1, Mthfd2, Mvp, Myo1e, Myo7a, Nab2, Nanos1, Nap1l5, Narf, Ndst1, Ndufs4, Nell2, Nemp1, Nfatc3, Ngfr, Npc2, Nptx1, Nr4a1, Nras, Nrn1l,
Nrtn, Nt5dc3, Nynrin, Onecut2, Or2y13, Or2y14, Or2y7, Osbp, Oxct1, Pabpc1l2b, Padi2, Pank3, Parp1, Parp12, Parvb, Pcx, Pde7b, Pdk3, Peg10, Pgm2, Phf10, Phtf2, Pigs, Plcb4, Plekha8,
Plgrkt, Plxnb2, Ppp1r11, Ppp1r18, Ppp6c, Prkaa1, Prmt8, Prr11, Ptges, Ptpn1, Ptprn, Pttg1ip, Qars1, Rap1b, Rap2c, Rasgef1a, Rbm20, Rcor1, Reep2, Reep3, Reep4, Rhbdd1, Rhbdf2, Rps27l, Rragd,
Scamp3, Sdc4, Sel1l3, Selenbp1, Selenbp2, Sema6c, Setd7, Sez6l2, Sgpp2, Sh2b3, Sh3bgrl3, Skil, Slc16a6, Slc20a1, Slc24a5, Slc25a39, Slc26a2, Slc31a1, Slc39a9, Slc41a1, Slc5a5, Slc7a1, Slc7a8, Slc9a9, Smarcc1,
Smarcd2, Snx30, Spint1, Spty2d1, Sqle, Srebf2, Srf, Srpra, Ssx2ip, St6galnac2, Stat3, Stk40, Stn1, Stom, Stra6, Suv39h1, Swt1, Taf9b, Tc2n, Tead1, Tet3, Tlcd4, Tm9sf2, Tm9sf3, Tmco1,
Tmem184b, Tmem41b, Tmem59l, Tmem97, Tnc, Tpcn1, Tpd52, Trim25, Trp53, Tspan13, Tuft1, Twsg1, Txlna, Ubfd1, Ubxn1, Uck2, Unc5a, Usp30, Usp49, Uspl1, Uty, Vcl, Wdr95, Xk, Yipf6,
Ypel4, Zbed3, Zdbf2, Zdhhc15, Zdhhc4, Zfand3, Zfand5, Zfp865, Zmat3, Zmpste24

Down-regulated or lower (215):
Gm10670, Pex5l, Slc60a1, Snord82, Gm2897, Fbxw21, Itgav, Gm2192, Dkk3, Olfm1, Scarna17, Myo10, Isl1, Thy1, Ccne2, H2bc3, Rdh12, Ip6k2, Tmem223, Snora21, Dach1, Gpm6a, Vmn1r143, Snora73a, Vmn1r158,
Gm15348, S100a1, Tmsb10, Mgst3, En2, Gm3002, Snord87, Crat, Snora24, Vim, Lrit2, Lactb2, Gm8159, Ppp2r5c, Sncg, Elmod1, GMCL1L, Snora44, Snora69, Tubb4a, Rpl7, Eif4a2, Snora16a, Gabrr1, Btbd35f5,
Mir680-1, Snord8, D830030K20Rik, F830001A07Rik, Ndrg4, Arhgdib, Nrl, Rrp1b, Spata6, Atp1b1, 4930578G10Rik, Stmn2, Glb1l3, Fabp7, Lrrc4, 1700091H14Rik, Snora73b, Gulo, Slc4a5, Marcks, Ptprn2, Snora7a, Nt5c3b, Pla2g5, Vsnl1,
Chrnb4, Cdcp3, Calb1, Cnga1, Trpm1, Snora3, Ebpl, Slc6a17, Gzmm, Gm7609, Gm10419, Guca1b, Snord15b, 1700048O20Rik, Cited2, Rnu2-10, Snora61, Dnah9, Snord115, Mir680-2, Snord116, Mplkip, Pdzph1, Gm10409, Mab21l2,
Tppp3, Lin7a, Snord33, Gpr37, Slc6a1, Sprn, Erdr1x, H2-Q6, Snora52, Timp2, Glb1l2, Degs1, Snord104, Cdr2, Slc8a3, Phyhd1, Top1mt, Gm3500, Sphkap, 4930447C04Rik, Glul, Hba-a1, Idh3a, Sparcl1, Snora34,
Crb1, Gabbr2, Kcnh5, Trmt2b, Hspa12a, Tet1, Stk35, Cplx4, Pde6b, Peak1, Ldb2, Gm3636, Ca8, H2ac21, Gm9911, Mup6, Pcp4, Gm5797, Potefam3a, Fxyd6, Tsr2, Vsx2, Dapl1, Scarna13, Snora74a,
Cdk14, Cyp20a1, Rab27b, Kcne2, Zfp992, Strip2, Snord73b, Nrep, Rlbp1, Fuca2, Dtx4, Vopp1, Abca8a, Ldhb, Pdpn, Npl, Gbe1, Nsg1, Zfp770, Lrtm1, Sparc, Sgtb, Tmem141, Abhd14b, Sfxn5,
Eef1e1, Ndnf, Mt2, Adcy1, Vmn1r151, A930018M24Rik, Lynx1, Apoe, Dnai4, Dnaaf9, Fbxo27, Gng13, Galnt13, Plcz1, Vmn1r114, Optn, Terc, Zfp454, Dhrs3, Xist, B930036N10Rik, Magef1, Cds1, Vmn1r149, Calb2,
Nefl, Trappc2b, Tle3, Adcy2, Defa37, Vmn1r246, Dolpp1, Rho, Gpr152, Ccdc141, Snord49b, Snord3b4, Chrac1, Gucy2f, Tcea3

Gene set: Dgcr8 KO mouse GSE58493 sample 2477
Study: GSE58493
